LJP009 A375 24H-PD-0325901-0.04
Homo sapiens, Enrichr library LINCS L1000 Chem Pert

Set type: genes differentially expressed after treatment with a drug or compound
Resource: https://clue.io/

Up-regulated or higher (160):
ADD3, ADIRF, AHNAK, AMOTL2, ANO10, ANXA9, ATF3, ATP10B, ATP1B1, ATP5MC2, BBLN, BEX4, BTBD3, C14orf132, C1R, CALCOCO1, CCNG2, CFB, CIRBP, CLCN3, CRISP3, CRYAB, DAG1, DARS1, DBI,
DDB2, DDR2, DDX17, DECR1, DHRS1, DUSP1, EFNA1, ELP1, ERBB2, ERBB3, FLRT2, FOXO4, FXYD3, GABARAP, GAS1, GATM, GBP2, GJA1, GOLGA8B, GPX4, GSN, GSTA4, GUSBP3, H1-0, H1-10,
H1-2, H2AC6, H2BC12, H2BC12L, H2BC5, HCFC1R1, HIGD2A, HLA-E, HNMT, ID4, IFITM1, IGFBP5, IMPDH2, IRF9, ITGB4, ITPRID2, JUND, LAMP2, LCN2, LMBRD1, MAF, MAGED2, MAN2A1, MATN2, MEIS1,
METRN, MINDY1, MSRB2, MTMR11, MVP, MXI1, MYLK, NEAT1, NFKBIA, NHERF1, NIPSNAP1, NNT, NRCAM, NSG1, NUPR1, OLFM4, ORAI3, OSR2, PBXIP1, PDCD4, PDGFC, PDLIM4, PDZK1IP1, PEG3, PIR,
PJA2, PLA2G2A, PLAAT4, PLAGL1, PLSCR3, PNMA1, PNN, PRAF2, PSME1, PTGS1, PYGL, RABAC1, REEP1, RHOBTB3, RNASE1, S100A4, SCAND1, SCRG1, SELENBP1, SELENOP, SEMA3B, SERF2, SH3BGRL, SHTN1, SLC67A1,
SOX2, SOX4, SOX9, SPAG4, SSPN, SST, ST6GALNAC2, SULT1A1, SULT1C2, SV2C, TAF10, TAX1BP3, TCN1, TMEM135, TMT1A, TNNT1, TPP1, TRIM22, TSPAN31, TSPYL4, TST, TUBA1A, UBA7, UCP2, UQCRQ,
VAT1, VCL, VPS28, WDR13, WDR45, WDTC1, WLS, XIST, ZCCHC24, ZMAT3

Down-regulated or lower (119):
ALDH1A3, APOBEC3B, AQP3, AREG, AUTS2, BCAT1, BCL2A1, BIRC5, BZW1, CCNA2, CCND1, CD24, CDC20, CDK1, CEMIP2, CHORDC1, COL4A1, COL4A2, COTL1, CSGALNACT1, CST1, CST7, CYP1B1, DBF4, DEK,
DKC1, DKK1, DTL, DUSP2, DUSP4, DUSP6, EFHD2, EIF4EBP1, FABP5, FKBP11, FN1, FOSL1, GABBR2, GAL, GALNT14, GCH1, GINS2, GLS, GTPBP4, GUCY1A1, GZMK, HMGA2, HOPX, HSPA8, HSPH1,
IER3, IGFBP7, IGHM, IGL, INHBA, ITGB5, KIT, LRP8, MAFF, MAK16, MCM6, MICAL2, MICB, MTCL1, MTHFD2, MYBPC1, MYO1B, NBL1, NETO2, NFIB, NGRN, NOLC1, NT5E, NUP58, PACSIN3,
PAICS, PAX5, PHLDA1, PHLDA2, PLAUR, PLK1, POLE2, POSTN, PPAT, PRPF4, PUS7, RAN, RCC1, RFC3, RRM2, S100A8, S100A9, SFRP1, SLC16A3, SLC20A1, SLC39A8, SLC43A3, SLCO4A1, SMCO4, SNRPA1,
SNRPB, SNX10, SPRY2, SPRY4, STK17A, TACC2, TCL1A, TFF3, TFRC, TLR4, TMEM204, TMEM97, TMPO, TNFRSF11B, TOP2A, UBE2C, UPP1, YKT6, ZMYM2
